Ros-Low Lscs Phenotypically Monocytic GSE132511 1
Homo sapiens, Enrichr library RNAseq Automatic GEO Signatures Human

Study: GSE132511
Set type: genes differentially expressed between conditions of a GEO RNA-seq study

Up-regulated or higher (250):
TEX10, XKR3, USP53, SCRN2, NLE1, MAST4, DPH2, ZNF74, MAPK12, PPT2, NAT10, PAICS, INTS13, NT5M, MDGA1, TMEM25, ITGA6, MAPKBP1, TTC7B, DNAAF4, ZNF571, RCL1, TRIM58, FBL, CFAP36,
DOK4, CD34, MYCN, PATZ1, CFAP68, ZNF740, ZNF512, IFRD2, AMOT, FAM216A, BEND5, TGFBRAP1, DOCK1, C3orf80, ANAPC1, SUPV3L1, UNC119B, BCL2, IPO5P1, LDHB, POLR3D, EEF1B2, KANSL3, USP11, TESPA1,
SLC9B2, SEPTIN6, GUCY1A1, ACACA, STRBP, EEF1G, PLTP, EGFL7, EDC3, WT1, MLC1, KIAA1549, TEX30, TFDP2, NET1, SLC7A1, MRPS27, QPRT, GFI1B, ITGA9, IPO4, SLC9A7, ZNF792, SENP3, GATA2,
RPSA, SLC12A2, RAB37, CNST, RPLP0, TRIM65, BBOF1, CYB561, SSBP2, CBX2, PRDM11, DNAAF2, KCNK17, RAVER2, CEP68, CCNB1IP1, AC004381.6, GADD45A, PTCD3, ANGEL1, QSOX2, NPR3, ZNF496, NIPSNAP1, AKR1C3,
PALD1, TMEM156, BCKDHB, TTC24, RPGRIP1L, ATP8B2, PSD2, METAP1D, APEX1, OR2W3, DEGS2, STON2, E2F5, RPAP2, HOPX, RTKN, FAN1, NPM3, RPL3, NMD3P1, COL24A1, CHST10, RP11-216L13.16, SLA2, ZSCAN31,
DENND11, KICS2, DYTN, SMIM24, GNA15, ADGRA3, TEC, ALDH5A1, SMYD5, LRBA, ZSCAN30, FAM219B, SMYD3, KLHL23, RPS3, FAM124B, CMBL, LPIN1, ZDHHC9, TCEAL4, INKA1, IRAK1BP1, SPAG16, PRSS57, TFPI,
WDR3, LARS1, FAH, CENPV, PTK7, CSTPP1, SETMAR, EXD2, MSH2, LINC02210, RPL7A, MAP7, ADCY6, IL3RA, ZEB1, SLC38A1, SLC17A9, CRISPLD1, RHOH, MATK, IMPDH2, CABLES1, NEDD4, BZW2, CDK6,
SPNS2, SPATS2, ZBTB8A, TRBV12-3, EPDR1, TARBP1, HLTF, ZSCAN18, HEATR5B, CMSS1, CAD, NAT14, IFT38, CDCA7L, TGIF2, OCIAD2, POLR1E, TRBV27, KIF2A, MNMIP1, ERG, TIE1, YES1, ITM2C, TNPO2,
MAGED1, TTLL10, MACROD1, ZBTB46, ALDH18A1, MYO5C, RTTN, UBA7, PKIG, ANGPT1, ALS2, FAM30C, CREB3L4, NOB1, FARSB, PEBP1, CPXM1, RPS5, PRKCH, SOX12, CHD1L, CDIP1, ATP8A1, TSTD2, OGT,
ISYNA1, MSI2, ZNF709, WASF1, TMEM220, RAB39B, RNF144A, PTPRCAP, TMEM67, SV2A, PPAT, EHBP1, TSPYL4, GCSAML, METTL8, DIPK1B, PRKCQ, B4GALT6, RUNX1, CSTF3, RPL10A, PLAGL1, OR14L1, BIN1, NBAS

Down-regulated or lower (250):
FGD2, ARSG, CAPN2, LRRK2, FGR, S1PR3, LILRB4, SIRPD, C19orf38, EMP3, GIMAP4, BLVRB, S100A6, HCAR3, KIF1C, SIGLEC14, SIGLEC7, USB1, SCIMP, GNG5, KCNE3, FCGR2A, LYZ, PILRA, HK3,
CDKN2D, RHOU, PEAK3, SLC31A1, VASP, SAMHD1, BEST1, GNB2, IFNGR2, KCNE1, NOD2, NPL, FAM107B, ATG7, MPEG1, LGALS2, RAB39A, STX11, PTPN18, RP4-576H24.4, S100A11, NUMB, LYST, SNX18, FPR1,
EVI2B, AC011380.8, SLC67A1, USP3, EVI5, ACVRL1, PLPPR2, CTSL, JAZF1, OTUD1, SLC35F6, IL10RB, FRMD3, FBP1, ZBTB7B, ADAM9, UNC119, CPPED1, HP, RP11-497H16.7, PRKACA, CX3CR1, NUAK2, MEGF9, BST1,
SCPEP1, S100A9, HMOX1, NAIP, SMARCD3, SLC26A6, PTPRJ, FRAT2, SLC37A2, ITGB2, LOC102723475, ENTPD1, SLC43A2, GPR160, MAFB, TADA2B, FAM151B, FCAR, CNIH4, SIRPA, OSTF1, MS4A14, LILRA1, ABCC3, SLC6A12,
NLRP12, RNASE6, PDE4A, TNFSF10, SLCO3A1, CST3, ANXA2, PGAM1, NAGA, KCNK6, CD14, NHS, NCF1, SERPINB8, NFKBIZ, C5AR1, PFKFB4, SIGLEC9, TBL1X, NFAM1, TMEM63B, LILRB3, FXYD6, CCR1, CALML4,
PHLDA2, FAM20C, ARHGAP24, PELI3, IGSF6, CDC42EP3, FCN1, PAK1, CYBB, BPI, OSR2, ARAP3, LGALS3, G0S2, BCL6, FKBP15, LRP1, TMEM120A, OSBPL11, CTSD, NCF1C, PRCP, FCGRT, ATP6V0D1, PSAP,
RNPEP, ADAP2, CD4, CAMK1, HVCN1, CD300C, NLRC4, CTSB, LILRB2, GLRX, CTSH, RASSF4, RP11-213G2.1, AOAH, TRIM7, NIBAN2, MEFV, TRIB1, S100A4, MS4A6A, SMCO4, S100A8, RIN2, CTD-3214H19.4, LILRA2,
MS4A4A, MVP, PMM1, NRGN, GRN, CD300LB, IGFLR1, TOM1, MYCL, ACTB, VDR, LRRC25, TKT, C1orf162, SLC15A3, TNFRSF1B, CLCN5, PPFIBP2, NACC2, ASGR1, RAPH1, FFAR2, NCF1B, AL365273.1, CDA,
FOLR3, IFI30, SIRPB2, SLC11A1, SPOCK1, SLC24A4, FCER1G, BRI3, SULF2, ARHGAP26, HEXB, JSRP1, CACNA2D3, CEBPD, VCAN, OAZ1, TLR8, RBM47, ARHGEF10L, IL1RN, SLC12A9, SNX27, P2RX7, HOOK3, IL17RA,
CDC42EP1, OR52K3P, ATG3, EMILIN2, VEGFA, RP4-576H24.2, CTSZ, NID1, BLOC1S1, GLG1, PLAAT3, P2RY2, ACP3, CD68, AGTRAP, TYMP, SLC7A7, POR, RPL7AP64, SLC9A7P1, SIRPB1, EHD4, NADK, MNDA, DES
